Gene list: nordihydroguaiaretic acid-6942
Species: Homo sapiens
Database: Harmonizome dataset CMAP Signatures of Differentially Expressed Genes for Small Molecules
Set type: small molecule perturbation
Association: gene-small molecule associations by differential expression of gene following small molecule perturbation
Measurement: gene expression by microarray

Increased expression (99):
- ABCD1 (ATP binding cassette subfamily D member 1)
- ABO (ABO, alpha 1-3-N-acetylgalactosaminyltransferase and alpha 1-3-galactosyltransferase)
- ACTL8 (actin like 8)
- ADAM23 (ADAM metallopeptidase domain 23)
- ANG (angiogenin)
- AP5Z1 (adaptor related protein complex 5 subunit zeta 1)
- ARHGDIA (Rho GDP dissociation inhibitor alpha)
- ARNT (aryl hydrocarbon receptor nuclear translocator)
- BAIAP3 (BAI1 associated protein 3)
- C14orf93 (chromosome 14 open reading frame 93)
- CCNO (cyclin O)
- CD6 (CD6 molecule)
- CD8A (CD8 subunit alpha)
- CDC14B (cell division cycle 14B)
- CFHR4 (complement factor H related 4)
- CLSTN2 (calsyntenin 2)
- CORO7 (coronin 7)
- CSF1 (colony stimulating factor 1)
- CTBS (chitobiase)
- DNAJB9 (DnaJ heat shock protein family (Hsp40) member B9)
- DOHH (deoxyhypusine hydroxylase)
- DYRK1B (dual specificity tyrosine phosphorylation regulated kinase 1B)
- DYRK3 (dual specificity tyrosine phosphorylation regulated kinase 3)
- EPHA2 (EPH receptor A2)
- FADS3 (fatty acid desaturase 3)
- FAS (Fas cell surface death receptor)
- FEZ1 (fasciculation and elongation protein zeta 1)
- FGF4 (fibroblast growth factor 4)
- FILIP1L (filamin A interacting protein 1 like)
- GRIP2 (glutamate receptor interacting protein 2)
- GTPBP4 (GTP binding protein 4)
- HMOX1 (heme oxygenase 1)
- HNRNPU (heterogeneous nuclear ribonucleoprotein U)
- HR (HR lysine demethylase and nuclear receptor corepressor)
- HRK (harakiri, BCL2 interacting protein)
- HTR1F (5-hydroxytryptamine receptor 1F)
- IFI6 (interferon alpha inducible protein 6)
- IGFBP3 (insulin like growth factor binding protein 3)
- IL15RA (interleukin 15 receptor subunit alpha)
- IPPK (inositol-pentakisphosphate 2-kinase)
- IRF9 (interferon regulatory factor 9)
- ITGA10 (integrin subunit alpha 10)
- JMJD4 (jumonji domain containing 4)
- KLF2 (KLF transcription factor 2)
- LCP1 (lymphocyte cytosolic protein 1)
- LPIN1 (lipin 1)
- LSS (lanosterol synthase)
- MALT1 (MALT1 paracaspase)
- MAN1A1 (mannosidase alpha class 1A member 1)
- MAP9 (microtubule associated protein 9)
- MBNL3 (muscleblind like splicing regulator 3)
- MECP2 (methyl-CpG binding protein 2)
- MEF2D (myocyte enhancer factor 2D)
- MMP14 (matrix metallopeptidase 14)
- NEAT1 (nuclear paraspeckle assembly transcript 1)
- NFKBIE (NFKB inhibitor epsilon)
- NFYA (nuclear transcription factor Y subunit alpha)
- NR2E3 (nuclear receptor subfamily 2 group E member 3)
- NREP (neuronal regeneration related protein)
- NUPR1 (nuclear protein 1, transcriptional regulator)
- PARD6B (par-6 family cell polarity regulator beta)
- PDK2 (pyruvate dehydrogenase kinase 2)
- PGAP3 (post-GPI attachment to proteins phospholipase 3)
- PIAS4 (protein inhibitor of activated STAT 4)
- PIP5K1A (phosphatidylinositol-4-phosphate 5-kinase type 1 alpha)
- PLPBP (pyridoxal phosphate binding protein)
- PRLR (prolactin receptor)
- PTPN21 (protein tyrosine phosphatase non-receptor type 21)
- RAB6A (RAB6A, member RAS oncogene family)
- RAD52 (RAD52 DNA repair protein)
- RNF24 (ring finger protein 24)
- SEMA3F (semaphorin 3F)
- SIPA1L3 (signal induced proliferation associated 1 like 3)
- SIX2 (SIX homeobox 2)
- SLC37A4 (solute carrier family 37 member 4)
- SLC7A8 (solute carrier family 7 member 8)
- SNAPC3 (small nuclear RNA activating complex polypeptide 3)
- SNAPC5 (small nuclear RNA activating complex polypeptide 5)
- SOX10 (SRY-box transcription factor 10)
- SPTAN1 (spectrin alpha, non-erythrocytic 1)
- SPTBN1 (spectrin beta, non-erythrocytic 1)
- ST6GALNAC4 (ST6 N-acetylgalactosaminide alpha-2,6-sialyltransferase 4)
- STRN3 (striatin 3)
- TAP2 (transporter 2, ATP binding cassette subfamily B member)
- TOX4 (TOX high mobility group box family member 4)
- TRIM21 (tripartite motif containing 21)
- TRPC5 (transient receptor potential cation channel subfamily C member 5)
- TSPAN1 (tetraspanin 1)
- TSPAN3 (tetraspanin 3)
- TTC38 (tetratricopeptide repeat domain 38)
- USB1 (U6 snRNA biogenesis phosphodiesterase 1)
- VEZT (vezatin, adherens junctions transmembrane protein)
- WLS (Wnt ligand secretion mediator)
- XAF1 (XIAP associated factor 1)
- YLPM1 (YLP motif containing 1)
- ZER1 (zyg-11 related cell cycle regulator)
- ZNF10 (zinc finger protein 10)
- ZNF280A (zinc finger protein 280A)
- ZSCAN26 (zinc finger and SCAN domain containing 26)

Decreased expression (96):
RPUSD2 RANGRF GUCY1B2 TRAPPC14 PDZRN3 RPL23AP7 RNF2 CASP3 CEMIP2 KMT5A CEP72 TP53BP2 SPIDR CCDC88C TGFBI TIMM50 VASH2 CLK1 CLDN4 TUBA3C LGALS3BP GMIP PTPN13 TRIM5 LOC100272216
STAG3L1 GRAMD2B MTCL1 FAM174C DSCAM SNIP1 RABL6 FANCE INSIG2 MAN2C1 ZNF552 MMP15 SLC38A12 SOWAHC ZNF767P BICRA MEIS2 LMCD1 PANK4 EDC4 PISD ERN2 TBC1D17 ECHDC2 INPP5E
LINC00115 ZNF226 DBR1 SLC25A20 ARMC6 TINF2 SREK1IP1 FBXL15 LGR4 NCAPH BAP1 DIP2A IFNGR2 PSTPIP2 MSX1 KAT2B IRAK4 CARMIL1 ANXA1 BPGM DDX54 HAUS6 RSPH14 PNPLA6 KIF20B
CNKSR1 USP36 CEBPA ABHD18 MUL1 LY6D CCNE1 ARHGEF10L MYBBP1A SCN1B DLEU2 PMM1 H2AC8 NALF2 FOXJ2 MMACHC METTL25B NRGN PHLPP1 ZNF668 RAPGEFL1
